# SIGLEC15

Organism: Homo sapiens
Source: Enrichr library LINCS L1000 CRISPR KO Consensus Sigs
Set type: genes differentially expressed after knockdown, knockout, mutation or overexpression of the named gene
Resource: https://maayanlab.cloud/sigcom-lincs/#/Download

Up-regulated or higher (247):
TGFBI, ADAMDEC1, EFNB2, FANCL, TSPAN13, REG3A, PCK1, CCL18, CEP70, ZNF586, GCA, TRAPPC4, PCSK1, OLFM1, CENPX, MAGEA6, DCPS, MPHOSPH9, FGFR1, HMGB3, SIDT2, SLC27A2, CACNA2D2, MYCL, USP48,
CLU, TMEM106C, CLEC7A, CCL19, MLF1, NPL, GINS2, CFH, CD302, HSD17B4, ZNF226, CLEC4A, BRCA1, HMBS, ACKR3, CXCL10, AQP1, HLA-DQB1, NETO2, MCM2, NLGN4X, PTPRN2, DMXL2, CD320, NCAPD3,
TMEM47, CHN2, ALDH1A1, CD40, INSIG1, APLP2, AURKB, COMMD8, ZBTB20, KDM5D, CDKN3, CKB, ARNT2, NOTCH2, NEFH, ALOX15B, LRRC49, SEMA4C, ACP5, TMEM165, GLB1L2, MAD2L1, ZNF124, MAGEA3, CDCA4,
ARB2A, FGL2, DPT, FGFR3, PRDX2, NCAPG, HMGB2, ACOT7, RAPGEF2, GZMB, GNG11, SLC25A14, HSD11B1, ENO1, APOBEC3B, RRM2, CSTF2T, MRTFB, SLC37A4, CIT, CCNB2, ERLIN2, AQP9, DMD, MCOLN1,
TPSAB1, ADGRA3, OIP5, SYNGR3, FEN1, ELOVL6, IMPA2, RALGAPA1, TMEM176B, KAT2B, FAM13A, GNG10, NMU, VRK1, HBB, PBK, PRC1, CD36, DNAJB14, CLIC2, MTHFD1, NOVA1, TK1, VDAC3, TCIM,
KCNJ2, OGFOD3, CRIP2, ELF2, NIPSNAP2, CXCL9, TENT4A, MERTK, SNX10, HMGN2, FUCA1, ID1, PUF60, MCTP1, CLCA1, GPR37, TPSB2, PTPRD, CPA3, ATP8A1, CCNF, S100A4, IDO1, G3BP1, RTN1,
EPHB2, C6, PTK2, PRDX4, DLGAP5, AURKA, FOXM1, TXNDC9, UBE4B, SFTPC, TXNIP, POLE2, DDHD2, GUCY1B1, RBL2, ARMCX5, PIR, UGT2B17, CETN2, RACGAP1, HADH, EIF1AY, ACAA2, DCXR, FKBP1B,
CCR7, CDC45, DCLK1, NUP85, IFT74, PHTF2, RFC3, NANOG, MUC2, POLD3, MCM5, NBEA, PPOX, CLGN, ZSCAN18, CADM1, CKS1B, GTSE1, GGH, CPE, AKR7A2, MYO5C, TACC3, TRMT5, IDE,
TARDBP, RANBP1, KCND3, KIF18B, SFTPA2, TRIP13, KIF14, CDC20, DEK, CCNA2, FANCI, CST3, LBR, MS4A6A, QKI, ABCC4, BIRC5, RPS4Y1, CEP170, L1TD1, MAGEA12, TENM1, CENPU, MAP7, DTL,
KIF1B, PDGFRL, NOTCH2NLA, HELLS, MCM6, PSIP1, KIF20A, PCP4, SFTPB, RBM3, HMGB1, SUV39H1, FEZ1, KLRB1, DPYD, MCM7, CD4, RPA3, FASN, PON2, HOXD1, RNASE1

Down-regulated or lower (244):
ABLIM1, ACTA1, ACTA2, ADAM10, ADAMTS5, ADM, AFP, AKAP12, AKR1B10, ALDH1A3, AMDHD2, ANTXR1, AQP3, ARHGDIB, ARHGEF3, ASS1, B4GALT1, BAMBI, BHLHE41, BST2, C1S, C3, CA12, CAMK2N1, CAPN3,
CASP2, CCL20, CCN2, CCNL1, CD74, CDKN1A, CDV3, CEACAM1, CEBPB, CFB, CLCA2, CLDN7, CLTB, COL6A3, CRABP2, CRISP3, CRYAB, CST1, CSTA, CSTB, CXCL1, CXCL8, DDX21, DHRS2, DKK1,
DNAJA1, DNAJB9, DSP, ECM1, EIF2S3, EIF3A, EIF4A2, EIF5A, EMP1, ENAH, ETHE1, EYA2, FGF9, FGG, FHL2, FN1, FNDC3B, FOSL2, GABRP, GADD45A, GCNT3, GDF15, GJA1, GLOD4, GPRC5A,
HACD1, HERC6, HIGD2A, HLA-B, HMOX1, HSPA1A, HSPB1, HSPH1, HTRA1, IFI16, IFI27, IFI44, IFI44L, IFI6, IFIH1, IFIT1, IFIT3, IFITM1, IFITM2, IFITM3, IFRD1, IGFBP5, IKBKE, IL1RN, INAVA,
IPO13, IRF7, ISG15, ISG20, ITGA6, JMJD6, KLF2, KLF6, KLHL41, KLK10, KLK11, KRT13, KRT14, KRT15, KRT16, KRT17, KRT19, KRT23, KRT5, KRT6A, KRT6B, KRT7, LAMB3, LCN2, LGALS3BP,
LHFPL2, LOX, LTF, LUM, LY6D, LY96, MAFF, MALL, MFAP5, MMP11, MMP7, MRPL18, MRPS16, MSX1, MUC5B, MVP, MX1, MX2, MXRA5, MXRA7, MYBPC1, MYL1, NEU1, NFKBIA, NPIPA1,
NSA2, NT5E, OAS1, OAS2, OAS3, OLFML2A, PALLD, PAM, PDZK1IP1, PEG10, PEG3, PERP, PHF11, PHLDA1, PI3, PITX1, PLAAT3, PLAAT4, PLAUR, PLK2, PMAIP1, PNMA2, PODXL, POLD4, PPP1R15A,
PRNP, PRSS23, PSCA, PTX3, PYCARD, RAB25, RAB29, RBM34, RBMS1, RGCC, RGS10, RGS4, RHCG, RND3, RNF167, RPL36, RSAD2, S100A14, S100A7, S100A8, S100A9, S100P, SAMD9, SAT1, SCD5,
SCPEP1, SEMA3B, SERPINA3, SERPINA5, SERPINB1, SERPINB2, SERPINB5, SLC2A5, SLC6A14, SLPI, SNAI2, SORBS2, SOX9, SP100, SPRR1B, SPRR3, SSR3, STAR, STAT1, STC1, STC2, TACSTD2, TARBP1, TF, TFF2,
TGFA, TGFBR2, THBS2, TM4SF1, TMEM45A, TNFAIP3, TNFRSF12A, TNFSF10, TNNC1, TPM4, TRIM16, TRIM22, TRIM29, TTC9, UBE2L6, XAF1, ZDHHC6, ZMAT3, ZNF281
